# PATZ1 (DataSet_03_296)

Organism: Homo sapiens
Source: KnockTF
Method: differential expression after knockdown or knockout of a transcription factor or cofactor; direction is not given

Most changed genes, in the source's order (500):
COL5A1 ZW10 NACC2 OLFM1 G3BP2 NOLC1 POLR2D LCN15 SOD2 GANAB APPBP2 KLHL15 HABP4 TUFT1 COL4A1 SLC16A3 HBQ1 ZNF252P FAM32A CRIP2 HSDL2 ZNF271P CKMT1B ZBTB44 PBX1
BICD2 PANK3 ENSA TYMSOS CEP20 OGFR GSK3B H19 TMEM245 TRAPPC5 RAD23A EMC6 DENND5A PRMT6 EIF3F GLE1 PODXL2 PERP CNTNAP2 CHCHD3 CEP104 CKMT1A H3-3B MRFAP1 SCARNA9
CEP15 RHBDL3 RAB22A BMPR2 CMTM8 CBFB ANXA8 PRDX4 URB1-DT CHST14 EIF2S1 CRABP2 RCAN3 ERO1A CLIC3 USP36 RAC2 ZNF629 TBC1D10B PPP1R14B HRK SIRT4 ANKRD37 KIF1C SNORD56
CAPN5 CRELD2 SEC62 RENBP TMEM216 FNBP1 ZCCHC3 R3HCC1 SESN3 PRSS23 EPN1 UBE3A NUDCD3 TSLIG2 TTC27 LONP1 TBC1D9B ZCCHC12 ZFP90 PSMC3 ZNF845 C12orf57 AIF1L MAP2K2 CDK9
IGFBP5 TLK2 ASCC1 ZNF256 LONRF2 NUDC DHX37 CNTNAP1 GPR180 SULT1A4 CDKN1A CSK CRACR2B ACTA2 TOMM22 ODZ3 PCYOX1 EPDR1 PAMR1 ATF6 PDXK STMN3 DENND6A MLLT11 MGAT4A
LIX1L RABL6 LDLR HBA2 NDUFS2 RPL26L1 PDCL TMEM141 POLR3GL ARHGAP19 PGBD5 CGNL1 PHACTR2 PHF5A COL4A2 WDR54 NRAS CCN3 TIMP3 SLC33A1 SMARCE1 SMAD5 EVI5L MYH9 KAT2B
PALS2 LOC400027 NABP2 PSMG4 STYXL1 ATL3 F12 GLS CCND1 C9orf78 TTC33 ARPIN XIST SZRD1 SAMD4A PDXP SLC30A7 H2AC25 CCBE1 CYP2E1 YPEL3 H2BC5 WBP4 MYO5A TEN1
RPS23 NAGK AGFG1 SNORA12 MAPK6 BSN LHPP HNRNPU TBL1X SLC30A1 GPSM2 POM121C NEDD4L SOX9 HBA1 NDRG1 BPNT2 IFI27L1 NSMCE4A PIR GMFB MXD1 APIP ZSCAN29 CTTN
RABEPK LOC729082 MSRB3 CARD11 NOSIP ICMT NFE2L1 BECN1 WSB2 SLPI VKORC1L1 ZNF134 CNOT6 SLC25A51 SF3B2 ABHD2 ALDOC ADAM15 TLCD5 USP47 ZNF317 SH3GL3 SH3BGRL2 CDH2 SMDT1
DNAL1 IL32 PDCL3 TBX21 SDSL ENAH UBP1 MAP7D1 TSHZ1 NCAPD2 TACC3 RBMS2 CDS2 TXLNA COX15 ZNF664 LOC25845 LOC100190986 ZNF616 ISG15 CFAP74 EFNB3 KCTD12 H1-0 TBC1D9
RUMY2 BMS1 ITPRIPL2 MTA1 ZNF622 ZNF426 MAPKAPK3 PELI2 CASP7 AFG3L2 AEBP2 ANAPC15 DCAF10 TCEAL3 ZNF549 NFKBIB BIRC3 PDCD6IP NPTX2 PCDHB2 TPMT GTF2H3 MNX1 PATE2 APBB3
AAMDC CYP1B1 IGF1R DHRS2 IGF2BP1 DUSP19 S100A4 U2AF1 ME1 LRRC8C SSU72 KIF1A BCYRN1 SMARCC1 PARP12 TXNDC12 ZNF263 DDHD2 KPNA2 ANLN INTS3 TRAK1 HSP90B1 MED11 KLHDC3
FAM171A1 DCAF6 PITX1 SULT1A2 SPON1 CENPA CFAP36 MUSK ZNF14 BBS1 AGPS S100A16 SNTB1 GPN2 LOC100129269 LMOD3 RPRD2 ZDHHC16 BGN HDAC1 RAPGEF1 SKIC3 LOXL4 GTF3A TIPE1
GGACT ELP3 XRCC2 HYPK MYO9B LOC100128288 USP49 POP5 OGFRL1 ZCWPW1 CCDC50 WBP11 ALDH18A1 RRBP1 VPS37D ECI1 BEX1 BCL7B MYPOP SOCS2 BMP6 ZNF45 C2orf69 MRFAP1L1 SOCS1
TUBB3 FAR1 UBE2L6 DLX3 GPAA1 PAAF1 KIFC2 KLHL42 ACP2 CREB3L2 CMSS1 ADIPOR2 NENF DMC1 ARPP19 SCD ARL5B CENPBD1P HLA-DMA MACROH2A2 ERAP2 HYAL3 AP3S2 CDA ZNF594
NLRP8 TUSC2 PGM3 SLC6A10P PLLP C1QL4 DNAJA2 CALR HTATIP2 SKA2 TP53INP1 DFFA ISG20L2 BMS1P1 RGS19 SPCS3 ZKSCAN2 CBX6 TSPAN17 TMEM106A FOXC1 LYSMD1 KLHL24 PCMT1 PFKL
REEP6 BAX ARL1 CDKN1C MGMT TIPIN MIR515-2 ZNF583 SCGB1D2 NT5DC3 ARFGEF2 RBMX CCDC102A CLCNKA CRADD MKNK2 PGAP3 MRPS34 OR2AK2 MEX3D RBBP5 ANAPC13 SRP19 LGALS1 ACAT1
LOC100129055 APH1B TRIOBP OSBPL5 RHBDL2 COPE PRRT2 BRD7 YTHDF2 MIR99AHG NICN1 TELO2 TNFRSF21 XPC GLCE TTTY16 UQCC3 SH3TC1 GPR137B TBC1D7 MAGEF1 NUDT3 DEXI GNA11 FDPS
PTGER1 LIAT1 ZNF480 RPRM C2orf68 SPARC LYPD6 KIF20B TOMM34 HMGB2 KHNYN TRAK2 SKIC8 SEC11C ZNF358 MT2A PRKAA2 SPEN LRRFIP1 NADSYN1 GCC1 CCL20 APOOL PRPF19 BIRC5
OLIG2 MSN POLR2C MIR186 EPB41L3 RIN2 GATAD2A DHCR24 H2BC11 SMIM3 PAPLN TEAD4 FOXJ2 DNAJC8 EMILIN2 FRAT2 FAM111A ZNF512B AHSA1 SUPT3H EIF3J SWI5 FBXL20 ANKFY1 ICAM2
